CPC006 VCAP 6H-erastin-4.8
Homo sapiens, Enrichr library LINCS L1000 Chem Pert

Set type: genes differentially expressed after treatment with a drug or compound
Resource: https://clue.io/

Up-regulated or higher (43):
ABL1, ADH5, ARHGAP19, ARHGAP22, ARHGAP33, ASRGL1, BATF, C2CD5, C5, CBFA2T2, CBLL1, CDH2, CDHR1, CDK5R1, CEP76, CFAP45, CLCN7, CLPX, DLGAP4, DSG2, EIF1AX, EIF5A, EP400, EPS15, FBXO9,
GABBR2, GRID2, HBB, HEY1, HTR3A, JUN, KCND3, MAIP1, MVB12B, NAXD, NOTCH1, NPRL3, RBM15B, RRP8, SNCA, SOS2, STX1A, ZNF83

Down-regulated or lower (10):
IDE CACNA1I PPWD1 CUL4B AHCYL2 GATA3 ZWILCH ZXDC ZXDB HEMK1
